Organism: Homo sapiens
Source: Enrichr library LINCS L1000 Chem Pert
Set type: genes differentially expressed after treatment with a drug or compound
Resource: https://clue.io/

Up-regulated or higher (104):
ACTB, ADK, ADRA1A, AGO2, AKAP13, AKR1C3, ALDH18A1, ANGPT2, ANK1, AP3D1, AP5Z1, ARID5B, ART1, ATP6V0E1, B4GALT4, BCAR3, BCAS3, BCL10, BFSP2, BMP8A, BTBD3, CALCRL, CALU, CAPRIN1, CASP3,
CBLL1, CBX3, CCDC81, CEP104, CEP85, CEP97, CERS4, CLDN7, CLEC16A, COPZ2, COQ8A, CTNND2, DCUN1D4, DDX19A, DHRS7, DICER1, DNAH6, DUSP22, EGF, EIF3M, EIF4E, EPB41L3, FFAR2, FGFR3, FOXF1,
FOXI1, GAS8-AS1, GLO1, GORASP2, GTF2E2, GTF2H2B, HHLA1, HLA-DMA, HSP90B1, HSPH1, IDUA, IER3IP1, IGFBP2, IL15, INVS, ITGB3, KCND3, KDM4C, KHSRP, KIF1B, KIF5B, KNG1, LAP3, LHCGR, LILRB3,
MAPKAPK2, MELK, MEST, NARS1, NEMP1, NR2F6, NTRK2, NUS1P3, PDIA6, PLCB3, PMPCA, PNLIPRP2, PRB1, PTK2B, PYY, RARB, RBFOX1, RECK, RNF34, SKIC2, SNX3, SYK, TNK2, TP53BP1, ULK2,
XBP1, XK, ZSCAN5A, ZSWIM1

Down-regulated or lower (133):
- HUS1 (HUS1 checkpoint clamp component)
- RADX (RPA1 related single stranded DNA binding protein, X-linked)
- CAPN6 (calpain 6)
- CENPS (centromere protein S)
- HUNK (hormonally up-regulated Neu-associated kinase)
- RFX1 (regulatory factor X1)
- MEAK7 (MTOR associated protein MEAK7)
- CTSD (cathepsin D)
- CFAP68 (cilia and flagella associated protein 68)
- SPINK2 (serine peptidase inhibitor Kazal type 2)
- PLPBP (pyridoxal phosphate binding protein)
- PLEKHH3 (pleckstrin homology, MyTH4 and FERM domain containing H3)
- HOXD10 (homeobox D10)
- FUT6 (fucosyltransferase 6)
- SQLE (squalene epoxidase)
- CSF2RA (colony stimulating factor 2 receptor subunit alpha)
- CREBL2 (cAMP responsive element binding protein like 2)
- DNAJB4 (DnaJ heat shock protein family (Hsp40) member B4)
- SMNDC1 (survival motor neuron domain containing 1)
- PLOD2 (procollagen-lysine,2-oxoglutarate 5-dioxygenase 2)
- RFPL2 (ret finger protein like 2)
- POP5 (POP5 ribonuclease P/MRP subunit)
- C5 (complement C5)
- MSX1 (msh homeobox 1)
- SNAPC3 (small nuclear RNA activating complex polypeptide 3)
- SLC35E2A (solute carrier family 35 member E2A (pseudogene))
- SNTB2 (syntrophin beta 2)
- DTX2 (deltex E3 ubiquitin ligase 2)
- RIMS2 (regulating synaptic membrane exocytosis 2)
- DSG2 (desmoglein 2)
- INO80B (INO80 complex subunit B)
- AKR1B1 (aldo-keto reductase family 1 member B)
- PWP1 (PWP1 homolog, endonuclein)
- PODXL (podocalyxin like)
- GDI2 (GDP dissociation inhibitor 2)
- KCNK1 (potassium two pore domain channel subfamily K member 1)
- AXIN1 (axin 1)
- GMDS (GDP-mannose 4,6-dehydratase)
- GOSR1 (golgi SNAP receptor complex member 1)
- CROCC (ciliary rootlet coiled-coil, rootletin)
- ASMT (acetylserotonin O-methyltransferase)
- CYP1A2 (cytochrome P450 family 1 subfamily A member 2)
- SRPK3 (SRSF protein kinase 3)
- ADGRB3 (adhesion G protein-coupled receptor B3)
- RNASEH2A (ribonuclease H2 subunit A)
- PLXNB1 (plexin B1)
- ASPN (asporin)
- CDC42 (cell division cycle 42)
- PLXNA1 (plexin A1)
- TAF6 (TATA-box binding protein associated factor 6)
- CALHM2 (calcium homeostasis modulator family member 2)
- NNT (nicotinamide nucleotide transhydrogenase)
- TGOLN2 (trans-golgi network protein 2)
- RPL18 (ribosomal protein L18)
- ING1 (inhibitor of growth family member 1)
- CUL3 (cullin 3)
- BLMH (bleomycin hydrolase)
- SRGN (serglycin)
- CASP10 (caspase 10)
- ACSBG1 (acyl-CoA synthetase bubblegum family member 1)
- NQO2 (N-ribosyldihydronicotinamide:quinone dehydrogenase 2)
- PAIP1 (poly(A) binding protein interacting protein 1)
- DMWD (DM1 locus, WD repeat containing)
- LMO4 (LIM domain only 4)
- ERG28 (ergosterol biosynthesis 28 homolog)
- PLSCR2 (phospholipid scramblase 2)
- SLC22A1 (solute carrier family 22 member 1)
- SLC30A10 (solute carrier family 30 member 10)
- GFPT1 (glutamine--fructose-6-phosphate transaminase 1)
- SOD2 (superoxide dismutase 2)
- SLC38A6 (solute carrier family 38 member 6)
- TP53BP2 (tumor protein p53 binding protein 2)
- ARPC2 (actin related protein 2/3 complex subunit 2)
- CSNK2A1 (casein kinase 2 alpha 1)
- EDEM1 (ER degradation enhancing alpha-mannosidase like protein 1)
- PLP1 (proteolipid protein 1)
- TERF2IP (TERF2 interacting protein)
- INF2 (inverted formin 2)
- FAM120A (family with sequence similarity 120 member A)
- SERPINB13 (serpin family B member 13)
- EIF3G (eukaryotic translation initiation factor 3 subunit G)
- HAUS7 (HAUS augmin like complex subunit 7)
- PRAF2 (PRA1 domain family member 2)
- IFNW1 (interferon omega 1)
- P2RY13 (purinergic receptor P2Y13)
- CUL4B (cullin 4B)
- SLC29A1 (solute carrier family 29 member 1 (Augustine blood group))
- IL21R (interleukin 21 receptor)
- KARS1 (lysyl-tRNA synthetase 1)
- PRX (periaxin)
- PGRMC1 (progesterone receptor membrane component 1)
- LONP2 (lon peptidase 2, peroxisomal)
- PPP1R14B (protein phosphatase 1 regulatory inhibitor subunit 14B)
- SLC3A2 (solute carrier family 3 member 2)
- BNIP3L (BCL2 interacting protein 3 like)
- TIMM9 (translocase of inner mitochondrial membrane 9)
- LINC00652 (long independently transcribed non-coding RNA 652)
- POLR3F (RNA polymerase III subunit F)
- FKBP4 (FKBP prolyl isomerase 4)
- SPN (sialophorin)
- ATP2C1 (ATPase secretory pathway Ca2+ transporting 1)
- SRC (SRC proto-oncogene, non-receptor tyrosine kinase)
- EDA2R (ectodysplasin A2 receptor)
- RPL31 (ribosomal protein L31)
- MOG (myelin oligodendrocyte glycoprotein)
- BBS9 (Bardet-Biedl syndrome 9)
- SPEN (spen family transcriptional repressor)
- PTBP2 (polypyrimidine tract binding protein 2)
- AKT1 (AKT serine/threonine kinase 1)
- PLS3 (plastin 3)
- SSTR3 (somatostatin receptor 3)
- GOLGA2 (golgin A2)
- CYP2C9 (cytochrome P450 family 2 subfamily C member 9)
- SEC61A2 (SEC61 translocon subunit alpha 2)
- COL18A1 (collagen type XVIII alpha 1 chain)
- SPPL2B (signal peptide peptidase like 2B)
- ITSN2 (intersectin 2)
- TMCC1 (transmembrane and coiled-coil domain family 1)
- ADAMTS8 (ADAM metallopeptidase with thrombospondin type 1 motif 8)
- OSBPL7 (oxysterol binding protein like 7)
- RGS5 (regulator of G protein signaling 5)
- NPAS2 (neuronal PAS domain protein 2)
- ITCH (itchy E3 ubiquitin protein ligase)
- PLXDC1 (plexin domain containing 1)
- CCN2 (cellular communication network factor 2)
- ERC2 (ELKS/RAB6-interacting/CAST family member 2)
- APLNR (apelin receptor)
- SERPINB3 (serpin family B member 3)
- CPNE6 (copine 6)
- SLC38A7 (solute carrier family 38 member 7)
- CDKN2D (cyclin dependent kinase inhibitor 2D)
- FBXO11 (F-box protein 11)
- SIKE1 (suppressor of IKBKE 1)

Gene list: CPC006 VCAP 6H-chaetocin-0.08
